CPC006 PC3 6H-pik-90-10.0
Homo sapiens, Enrichr library LINCS L1000 Chem Pert

Set type: genes differentially expressed after treatment with a drug or compound
Resource: https://clue.io/

Up-regulated or higher (39):
XK, S100A13, CTSL, BHLHE40, RREB1, ATXN2L, RPA1, CXCR5, NPEPL1, L1CAM, RAC2, PPP1R14B, CD7, HHLA1, DNAH3, NTRK2, ALOX5AP, RECK, AGK, GBE1, AAGAB, CASKIN2, ANK1, HK1, CD86,
AFF1, DENR, FUBP1, FDFT1, CLEC4A, ATP6V0E1, LETM1, CNPPD1, CHIC2, CLIP1, CGREF1, REEP4, CAPN10, AIPL1

Down-regulated or lower (25):
- ZNF91 (zinc finger protein 91)
- CEACAM21 (CEA cell adhesion molecule 21)
- NCK2 (NCK adaptor protein 2)
- ITGA2B (integrin subunit alpha 2b)
- GYPA (glycophorin A (MNS blood group))
- FBXO21 (F-box protein 21)
- CPNE6 (copine 6)
- CIB2 (calcium and integrin binding family member 2)
- HLA-B (major histocompatibility complex, class I, B)
- P4HTM (prolyl 4-hydroxylase, transmembrane)
- EML3 (EMAP like 3)
- LPGAT1 (lysophosphatidylglycerol acyltransferase 1)
- CACNG4 (calcium voltage-gated channel auxiliary subunit gamma 4)
- CYLD (CYLD lysine 63 deubiquitinase)
- ZNHIT2 (zinc finger HIT-type containing 2)
- EGFL6 (EGF like domain multiple 6)
- FOXO1 (forkhead box O1)
- KLHL21 (kelch like family member 21)
- ZNF783 (zinc finger protein 783)
- CASP6 (caspase 6)
- CLDN7 (claudin 7)
- CTRB2 (chymotrypsinogen B2)
- RFX5 (regulatory factor X5)
- PTPRK (protein tyrosine phosphatase receptor type K)
- DSG2 (desmoglein 2)
